Gene list: hexestrol-5776
Species: Homo sapiens
Database: Harmonizome dataset CMAP Signatures of Differentially Expressed Genes for Small Molecules
Set type: small molecule perturbation
Association: gene-small molecule associations by differential expression of gene following small molecule perturbation
Measurement: gene expression by microarray

Increased expression (98):
ACKR5, ACOXL, ADAM23, ADAMTS13, ARC, ASIC1, ATXN7L1, AURKC, BAIAP3, C3, CA14, CADM3, CCDC28B, CD79B, CDKN1C, CHAT, CIC, CNR2, COL14A1, COL6A1, CRISP2, CTSZ, DCHS1, DLGAP1, DMBT1,
DNAI7, DUSP1, EGR1, ELAVL3, EPB41L5, EPO, ESR1, ESRRG, GADD45GIP1, GGT1, GPRC5A, H3C6, HNF4A, HSPA6, IGHM, IL1R2, IL24, INO80B, INPP5J, ISG20, ITGA2B, ITGAL, ITGB3, ITIH2, KCNB1,
KCTD17, KIF1A, KIR2DL3, KRT2, KRT38, LIMD2, LINC02249, LMOD1, LOX, LRCH1, LTBP4, MAB21L4, MED25, MS4A6A, MYL3, NCR1, NDOR1, NOX1, OGFR, PADI2, PAIP2B, PLIN2, POFUT1, POU6F1, PPARD,
PPEF1, PPP2CB, PTPRR, PTPRU, PYHIN1, RGS11, RIPOR2, SGCD, SIGLEC6, SLC6A16, SLCO1A2, SNCA, SPTBN5, ST3GAL4, STUM, SYDE1, TRIM10, TRIM29, TTLL5, TYMS, VRTN, ZNF224, ZNF749

Decreased expression (97):
ABTB2, ADCY6, AHDC1, AKTIP, ARHGAP24, ASB13, ASB7, AXIN1, AZI2, BAX, BCCIP, BGLAP, CARD8, CATSPERZ, CBL, CCNJL, CLDN11, CLN6, CYP7B1, DBF4B, DGCR11, ELOVL4, EPHX2, ERN2, FARP2,
FGF13, FKBP10, FLVCR2, FSD1, GRTP1, H2AC17, H3C2, HIRA, HOXC8, IPO8, KCNMB3, KCNS3, KRT15, KRT86, LDAF1, LPAR3, LRFN3, MACF1, MAP3K2, MATCAP2, MBTD1, METTL25B, MYL9, MYO1D, NDRG4,
NEDD9, NR1H2, ODF2, PARP16, PCDHGB5, PCYT2, PDE8B, PGGT1B, PLEKHB1, PNRC1, PPP3R1, PRSS8, RAD54L2, RAPGEF5, RHBDF2, RHOBTB1, RNF2, RNFT1, SLC25A40, SLC46A3, SMAD7, SMPDL3A, SNHG3, SOD3, SPIDR,
TAF13, TBX19, TCTN2, TEDC2, TINAGL1, TMC7, TMCC2, TMEM209, TMEM242, TNKS2, TRIM45, TRMT2A, TSC22D4, UGT8, WNT10B, WNT7A, XRCC3, ZFYVE16, ZNF205, ZNF671, ZNF76, ZSCAN31
